Organism: Homo sapiens
Source: CM4AI KOLF21J CRISPRi Gene Perturbation Atlas, Harmonizome

Up-regulated genes (238):
LRTM2 HEPACAM TBATA TMEM275 S1PR3 VWA3A SLC25A15 BATF EMP2 PSTPIP1 SERTM1 GPR149 TTLL10 XKR3 GRIA2 SYT15 FOXI2 OR56A4 EXOSC3 ANKRD30A CFAP107 ZG16 TSPAN11 MANBAL SOX6
TNNI2 EFS ISOC1 DNAH12 PCDH10 MIXL1 RBFOX3 OR5H2 MACC1 GLP2R PDZRN4 CASQ2 LMOD3 NPBWR1 COMP RPTN SRPX SPINK9 OOSP3 KHDC1L HTR3C TAS2R10 ITGAD C17orf113 GYS2
CAPN14 SLC15A5 TUBB8B CARNS1 OR4D2 HELT KCNK18 C10orf53 ICAM2 TEX53 CATIP KANSL2 NAPSA NDE1 IRAG2 NKX2-6 ZNF703 ZNF224 ALLC MGAM2 GPAT2 SMIM23 IRF6 ISL2 FOXA2
HSPB6 KCNE1 CCDC27 NOTO ARPC2 EVI2A UFC1 NLRP6 OR52N4 POLR3K ZC2HC1B SHE RETREG2 HENMT1 MIA OR9H1 HGD HTR1E RAB3IP INTS6 PRG4 ROBO4 HES5 CDKN2A RNF17
SOWAHB NOBOX RETNLB YARS1 ARFIP1 COLEC10 CLDN22 PDIA2 KRT8 PON1 UBL4A CIMIP6 NPC1L1 AKAIN1 TERB1 ABCA4 LRRC74A UCP3 WNT9B LDLRAP1 TLR6 CREB3L3 MICAL2 RAI2 BSND
TUBB1 DIPK1C ABCA8 KRTAP10-2 CENPM CFAP206 FOXR1 SRMS CRH CARD18 BZW2 STARD6 CLCA1 ZSWIM8 ASB17 SNAI2 DYNLRB2 TNFRSF9 ZNF396 NMNAT1 KISS1 NUPR1 P4HB TM4SF20 SHBG
POTEJ ERFL LOC102723971 IMPG2 AMIGO1 CCR9 CHCT1 RGS4 ICAM5 ATP13A4 RRH GUCY1A1 LY6S NKX3-2 PAX8 ANO3 ATP13A5 ZNF837 SHCBP1L KCNK9 DMRTC1B HSPB7 GAS2L2 LGALS12 CNTN6
RBM12B GATA3 PCSK6 TMEM132C CEND1 SPMAP1 COPS4 CIP2A SOST DES OR52B2 SLITRK1 GSTA4 SAA1 FRMPD2 NPFFR1 MS4A5 POTEF CTXND1 TRIM17 ACSM1 PHGR1 NUS1 OR3A3 CIB3
CD34 LPO TRPV2 GPR85 TPBGL CFAP126 TMEM44 SLC6A17 GZMM DDN SLC2A5 TBPL2 TAS1R1 IL1A SF3A3 ADGRG1 CPLX4 NAT16 PPP1R14D C1orf105 GFAP ZSCAN22 MUC13 ALDH2 ASCL3
EBF2 PXT1 MISP TCF21 SLC68A1 WFDC11 CLIC5 IGFL2 TECRL MLN CFAP54 TEKTL1 RGL4

Silenced gene: RBP1
